28d DNZ
Rattus norvegicus, Enrichr library TG GATES 2020

Set type: genes differentially expressed in rat or human cells and tissues after a compound
Resource: https://toxico.nibiohn.go.jp/english/

Genes (261):
Abca1 Abcc8 Abcg2 Ablim3 Acat1 Acot4 Acp3 Acsl3 Acyp2 Adam15 Adh1c Agxt Agxt2 Aifm2 Ak4 Akr1b7 Akr7a3 Alas1 Aldh1a1 Aldh1b1 Anpep Anxa7 Apon Arhgap24 Arhgef26
Arrdc3 Aspa Asph Atp2b2 Atxn7l1 Bcl6 Bdh2 Bmp2k Btg2 Ca3 Ca8 Ccnd1 Ccnl2 Cd1d1 Cela1 Chd1l Chmp4c Cimap1b Cish Cited2 Cited4 Cks2 Col1a1 Col1a2 Col6a3
Crem Crybg2 Cryl1 Csnk1g3 Ctdspl Ctr9 Cyb561 Cyb5b Cyfip2 Cyp17a1 Cyp2u1 Cyp3a18 Cyp3a23-3a1 Cyp3a9 Cyp4a8 Cyp51 Cyp8b1 Ddit4 Dennd2a Dido1 Dio1 Dmtn Dnajb6 Dtx4 Dusp5
Dusp6 Edil3 Ednra Egr1 Epb41l1 Epcam Ephx1 Esrrg Extl1 Fabp2 Fabp7 Fam117b Fam13a Fbln5 Fgf21 Fgr Fnip2 Foxa2 Foxa3 Fsd1l G0s2 Gadd45a Gadd45g Gdf15 Gfra3
Ggt1 Gldc Gls2 GM13377 Gna14 Gnmt Got1 Grem2 Grtp1 Gsr Gsta3 Gstm3 Gstm7 Gucy1b2 Gulo H1f0 Hdc Herpud1 Hes1 Hmgcs1 Hnrnpu Hsd17b7 Hycc2 Id3 Idi1
Ier3 Il1a Inmt Itgb5 Jun Kiaa0040 Klf2 Klf3 Laptm4b Lepr Lifr LOC100912167 LOC102554026 LOC102555400 LOC501038 LOC684841 Lox Lrat Lrrc8d Lrtm2 Map2k6 Map4k4 Mbnl3 Mecr Miox
Mmd2 Mme Mmp2 Mthfr Mylip Nat8 Nav2 Nectin3 Nfkbia Nox4 Nt5e Oaf Orm1 Pabpn1 Paqr7 Paqr9 Pcp4l1 Pctp Pde4b Pdgfrb Pdia5 Pelo Phlda3 Pik3c2g Pim3
Plekhb1 Plin2 Plk2 Pltp Plxnb1 Polg2 Polr3g Poteml2 Ppia Ppih Ppm1l Ppp1r10 Ppp2r1b Prelid2 Prkab1 Prkce Prlr Ptgfrn Ptprm Raph1 Rasgef1b Rbp7 Rcan2 Rdh5 Reep6
Rgs3 Rin2 Rnd3 Rnf6 Rsrp1 Sall1 Sardh Sesn2 Sgk1 Skil Slc10a2 Slc13a4 Slc13a5 Slc16a1 Slc1a2 Slc1a4 Slc22a30 Slc22a8 Slc25a25 Ca1 Slc43a1 Slc6a6 Slco1a4 Slco1a6 Snrnp48
Snx14 Spink1 Spry1 Sqle St8sia1 St8sia3 Stambpl1 Stard13 Sulf2 Sult2a2 Sult2a6 Synpo Tbc1d9 Timp2 Tkt Tle1 Tmem50b Tnfsf13 Tom1l3 Tra2a Trib1 Trim24 Tsc22d1 Tsku Tspan33
Ugt2a1 Ugt2b1 Ugt2b34l1 Wsb1 Xk Zdhhc2 Zfp189 Zfp90 Zfyve1 Zswim1 Zwint
